LJP007 HT29 24H-TPCA-1-3.33
Homo sapiens, Enrichr library LINCS L1000 Chem Pert

Set type: genes differentially expressed after treatment with a drug or compound
Resource: https://clue.io/

Up-regulated or higher (35):
- ABCA8 (ATP binding cassette subfamily A member 8)
- ALDH2 (aldehyde dehydrogenase 2 family member)
- ALDH3A2 (aldehyde dehydrogenase 3 family member A2)
- ANK3 (ankyrin 3)
- AOC1 (amine oxidase copper containing 1)
- BASP1 (brain abundant membrane attached signal protein 1)
- CDK19 (cyclin dependent kinase 19)
- CLIC4 (CLIC family member 4)
- CREB3L1 (cAMP responsive element binding protein 3 like 1)
- CXCL13 (C-X-C motif chemokine ligand 13)
- ELAPOR1 (endosome-lysosome associated apoptosis and autophagy regulator 1)
- FXYD3 (FXYD domain containing ion transport regulator 3)
- HNMT (histamine N-methyltransferase)
- LPAR2 (lysophosphatidic acid receptor 2)
- MARCHF3 (membrane associated ring-CH-type finger 3)
- MINDY1 (MINDY lysine 48 deubiquitinase 1)
- MT1F (metallothionein 1F)
- MUC5B (mucin 5B, oligomeric mucus/gel-forming)
- NNMT (nicotinamide N-methyltransferase)
- NUCB2 (nucleobindin 2)
- NUPR1 (nuclear protein 1, transcriptional regulator)
- OXA1L (OXA1L mitochondrial inner membrane insertase)
- PHGDH (phosphoglycerate dehydrogenase)
- PLAAT4 (phospholipase A and acyltransferase 4)
- PPIC (peptidylprolyl isomerase C)
- RPL31 (ribosomal protein L31)
- SELENBP1 (selenium binding protein 1)
- SHANK2 (SH3 and multiple ankyrin repeat domains 2)
- SLC26A2 (solute carrier family 26 member 2)
- SLPI (secretory leukocyte peptidase inhibitor)
- TACSTD2 (tumor associated calcium signal transducer 2)
- TFF3 (trefoil factor 3)
- TSPAN1 (tetraspanin 1)
- TUSC3 (tumor suppressor candidate 3)
- VCAN (versican)

Down-regulated or lower (36):
- TOB1 (transducer of ERBB2, 1)
- TGFB1 (transforming growth factor beta 1)
- PKM (pyruvate kinase M1/2)
- CXCL8 (C-X-C motif chemokine ligand 8)
- TES (testin LIM domain protein)
- TFRC (transferrin receptor)
- VDAC1 (voltage dependent anion channel 1)
- CAV1 (caveolin 1)
- CXCL11 (C-X-C motif chemokine ligand 11)
- UPP1 (uridine phosphorylase 1)
- PECAM1 (platelet and endothelial cell adhesion molecule 1)
- KLF2 (KLF transcription factor 2)
- GRK2 (G protein-coupled receptor kinase 2)
- IL7R (interleukin 7 receptor)
- TPSAB1 (tryptase alpha/beta 1)
- PRKCH (protein kinase C eta)
- ACKR3 (atypical chemokine receptor 3)
- RCAN2 (regulator of calcineurin 2)
- GUCY1A1 (guanylate cyclase 1 soluble subunit alpha 1)
- CAV2 (caveolin 2)
- GPC3 (glypican 3)
- ADGRG2 (adhesion G protein-coupled receptor G2)
- ELK3 (ETS transcription factor ELK3)
- SMAD3 (SMAD family member 3)
- ALDOB (aldolase, fructose-bisphosphate B)
- FST (follistatin)
- TFAP2B (transcription factor AP-2 beta)
- STOM (stomatin)
- MAN1A1 (mannosidase alpha class 1A member 1)
- HMGCS1 (3-hydroxy-3-methylglutaryl-CoA synthase 1)
- FSCN1 (fascin actin-bundling protein 1)
- HPGD (15-hydroxyprostaglandin dehydrogenase)
- PMM2 (phosphomannomutase 2)
- CEACAM6 (CEA cell adhesion molecule 6)
- IGLL1 (immunoglobulin lambda like polypeptide 1)
- CD52 (CD52 molecule)
